# Genes Up-Regulated In Pons Of 18 Week Old Atxn 1 154Q/2Q KI Mice Treated With ASO Vs Vehicle GSE114674

Organism: Homo sapiens
Source: Enrichr library HDSigDB Human 2021
Set type: gene signatures collected for Huntington's disease research
Resource: https://www.hdinhd.org/

Genes (24):
- CARTPT (CART prepropeptide)
- CHRFAM7A (CHRNA7 (exons 5-10) and FAM7A (exons A-E) fusion)
- CHRNA7 (cholinergic receptor nicotinic alpha 7 subunit)
- CNTN4 (contactin 4)
- CNTN5 (contactin 5)
- CNTNAP5 (contactin associated protein family member 5)
- DCC (DCC netrin 1 receptor)
- DCHS2 (dachsous cadherin-related 2)
- DOK6 (docking protein 6)
- FAT3 (FAT atypical cadherin 3)
- GPAM (glycerol-3-phosphate acyltransferase, mitochondrial)
- GPR26 (G protein-coupled receptor 26)
- KIF5A (kinesin family member 5A)
- LIX1 (limb and CNS expressed 1)
- NCAN (neurocan)
- NECTIN1 (nectin cell adhesion molecule 1)
- NGEF (neuronal guanine nucleotide exchange factor)
- NPTX2 (neuronal pentraxin 2)
- OPRM1 (opioid receptor mu 1)
- PLPP3 (phospholipid phosphatase 3)
- SHC3 (SHC adaptor protein 3)
- SLC6A6 (solute carrier family 6 member 6)
- TENM2 (teneurin transmembrane protein 2)
- VIP (vasoactive intestinal peptide)

Study: GSE114674
